Set: xylometazoline-7020
Species: Homo sapiens
Database: Harmonizome dataset CMAP Signatures of Differentially Expressed Genes for Small Molecules
Set type: small molecule perturbation
Association: gene-small molecule associations by differential expression of gene following small molecule perturbation
Measurement: gene expression by microarray

Increased expression (100):
- ABHD5 (abhydrolase domain containing 5, lysophosphatidic acid acyltransferase)
- ADGRE5 (adhesion G protein-coupled receptor E5)
- AKAP11 (A-kinase anchoring protein 11)
- ANKZF1 (ankyrin repeat and zinc finger peptidyl tRNA hydrolase 1)
- AP1S2 (adaptor related protein complex 1 subunit sigma 2)
- AP3B2 (adaptor related protein complex 3 subunit beta 2)
- APBB2 (amyloid beta precursor protein binding family B member 2)
- ARMCX4 (armadillo repeat containing X-linked 4)
- ARTN (artemin)
- B9D1 (B9 domain containing 1)
- BBS9 (Bardet-Biedl syndrome 9)
- C10orf95 (chromosome 10 open reading frame 95)
- CA5BP1 (carbonic anhydrase 5B pseudogene 1)
- CAPN15 (calpain 15)
- CBX8 (chromobox 8)
- CCDC186 (coiled-coil domain containing 186)
- CCN1 (cellular communication network factor 1)
- CCPG1 (cell cycle progression 1)
- CD70 (CD70 molecule)
- CDC25C (cell division cycle 25C)
- CHRNB2 (cholinergic receptor nicotinic beta 2 subunit)
- CLCA1 (chloride channel accessory 1)
- CNGB3 (cyclic nucleotide gated channel subunit beta 3)
- DIO2 (iodothyronine deiodinase 2)
- DPYSL4 (dihydropyrimidinase like 4)
- DTNA (dystrobrevin alpha)
- DTX2P1-UPK3BP1-PMS2P11 (DTX2P1-UPK3BP1-PMS2P11 readthrough, transcribed pseudogene)
- DVL3 (dishevelled segment polarity protein 3)
- DYRK3 (dual specificity tyrosine phosphorylation regulated kinase 3)
- ELOVL2 (ELOVL fatty acid elongase 2)
- EPB41L2 (erythrocyte membrane protein band 4.1 like 2)
- ERCC4 (ERCC excision repair 4, endonuclease catalytic subunit)
- FH (fumarate hydratase)
- FOXRED2 (FAD dependent oxidoreductase domain containing 2)
- GALC (galactosylceramidase)
- GK (glycerol kinase)
- GLUD2 (glutamate dehydrogenase 2)
- GP2 (glycoprotein 2)
- H2BC4 (H2B clustered histone 4)
- HAUS6 (HAUS augmin like complex subunit 6)
- HTR1E (5-hydroxytryptamine receptor 1E)
- IFT54 (intraflagellar transport 54)
- INKA2 (inka box actin regulator 2)
- IRF6 (interferon regulatory factor 6)
- KAZALD1 (Kazal type serine peptidase inhibitor domain 1)
- KCNK12 (potassium two pore domain channel subfamily K member 12)
- KCNS1 (potassium voltage-gated channel modifier subfamily S member 1)
- LIN7A (lin-7 cell polarity scaffold A)
- LOC100272216
- LTBP2 (latent transforming growth factor beta binding protein 2)
- MDH2 (malate dehydrogenase 2)
- MDM2 (MDM2 proto-oncogene)
- MGC12488
- MXD4 (MAX dimerization protein 4)
- MYBPC3 (myosin binding protein C3)
- MYL4 (myosin light chain 4)
- NALF1 (NALCN channel auxiliary factor 1)
- NDE1 (nudE neurodevelopment protein 1)
- NF1 (neurofibromin 1)
- NR4A1 (nuclear receptor subfamily 4 group A member 1)
- NRSN2 (neurensin 2)
- OPRPN (opiorphin prepropeptide)
- PAICS (phosphoribosylaminoimidazole carboxylase and phosphoribosylaminoimidazolesuccinocarboxamide synthase)
- PARVA (parvin alpha)
- PDGFB (platelet derived growth factor subunit B)
- PHF20L1 (PHD finger protein 20 like 1)
- PHF3 (PHD finger protein 3)
- PIK3R5 (phosphoinositide-3-kinase regulatory subunit 5)
- PKNOX1 (PBX/knotted 1 homeobox 1)
- PLEKHM1 (pleckstrin homology and RUN domain containing M1)
- PLXNA3 (plexin A3)
- POM121 (POM121 transmembrane nucleoporin)
- PRKCA (protein kinase C alpha)
- PTK6 (protein tyrosine kinase 6)
- PTPRA (protein tyrosine phosphatase receptor type A)
- PXN (paxillin)
- QTGAL (queuosine-tRNA galactosyltransferase)
- RABGAP1 (RAB GTPase activating protein 1)
- RARA (retinoic acid receptor alpha)
- RIPOR1 (RHO family interacting cell polarization regulator 1)
- RNF39 (ring finger protein 39)
- SCARB2 (scavenger receptor class B member 2)
- SIGLEC15 (sialic acid binding Ig like lectin 15)
- SIPA1 (signal-induced proliferation-associated 1)
- SMPD2 (sphingomyelin phosphodiesterase 2)
- SOCS6 (suppressor of cytokine signaling 6)
- SOX4 (SRY-box transcription factor 4)
- SPAST (spastin)
- TEX15 (testis expressed 15, meiosis and synapsis associated)
- TM2D1 (TM2 domain containing 1)
- TMEM183A (transmembrane protein 183A)
- TNFSF9 (TNF superfamily member 9)
- UNC93B1 (unc-93B1 regulator of TLR signaling)
- USP27X (ubiquitin specific peptidase 27 X-linked)
- VLDLR (very low density lipoprotein receptor)
- VPS37A (VPS37A subunit of ESCRT-I)
- ZNF280D (zinc finger protein 280D)
- ZNF324 (zinc finger protein 324)
- ZNF557 (zinc finger protein 557)
- ZNF701 (zinc finger protein 701)

Decreased expression (97):
- NRGN (neurogranin)
- IFT140 (intraflagellar transport 140)
- IQSEC2 (IQ motif and Sec7 domain ArfGEF 2)
- MTCL1 (microtubule crosslinking factor 1)
- CPTP (ceramide-1-phosphate transfer protein)
- ZNHIT2 (zinc finger HIT-type containing 2)
- RNF123 (ring finger protein 123)
- HPS6 (HPS6 biogenesis of lysosomal organelles complex 2 subunit 3)
- BTBD2 (BTB domain containing 2)
- DNAJB4 (DnaJ heat shock protein family (Hsp40) member B4)
- GTF2A1 (general transcription factor IIA subunit 1)
- VPS39 (VPS39 subunit of HOPS complex)
- RNF126P1 (ring finger protein 126 pseudogene 1)
- KRT13 (keratin 13)
- SLC16A2 (solute carrier family 16 member 2)
- ELP3 (elongator acetyltransferase complex subunit 3)
- SYBU (syntabulin)
- TRAPPC11 (trafficking protein particle complex subunit 11)
- OPA3 (outer mitochondrial membrane lipid metabolism regulator OPA3)
- C2CD2 (C2 calcium dependent domain containing 2)
- NECAB3 (N-terminal EF-hand calcium binding protein 3)
- UBQLN4 (ubiquilin 4)
- ATAD3A (ATPase family AAA domain containing 3A)
- RAMP1 (receptor activity modifying protein 1)
- CEP97 (centrosomal protein 97)
- CUEDC1 (CUE domain containing 1)
- ATP8B2 (ATPase phospholipid transporting 8B2)
- ZMAT5 (zinc finger matrin-type 5)
- NOL6 (nucleolar protein 6)
- SLC25A23 (solute carrier family 25 member 23)
- STK25 (serine/threonine kinase 25)
- ATP13A2 (ATPase cation transporting 13A2)
- SMPDL3B (sphingomyelin phosphodiesterase acid like 3B)
- ETAA1 (ETAA1 activator of ATR kinase)
- TRAPPC13 (trafficking protein particle complex subunit 13)
- IL15RA (interleukin 15 receptor subunit alpha)
- APPL2 (adaptor protein, phosphotyrosine interacting with PH domain and leucine zipper 2)
- CEP85 (centrosomal protein 85)
- NUP62CL (nucleoporin 62 C-terminal like)
- NBEAL2 (neurobeachin like 2)
- ATAD5 (ATPase family AAA domain containing 5)
- LHPP (phospholysine phosphohistidine inorganic pyrophosphate phosphatase)
- OR7E47P (olfactory receptor family 7 subfamily E member 47 pseudogene)
- MXD3 (MAX dimerization protein 3)
- FA2H (fatty acid 2-hydroxylase)
- C5 (complement C5)
- LYPLA2P1 (LYPLA2 pseudogene 1)
- STAG3L4 (STAG3 cohesin complex component like 4 (pseudogene))
- CA11 (carbonic anhydrase 11 (inactive))
- SHARPIN (SHANK associated RH domain interactor)
- CCNT1 (cyclin T1)
- NUS1P3 (NUS1 pseudogene 3)
- ATG2A (autophagy related 2A)
- UBXN6 (UBX domain protein 6)
- CLSPN (claspin)
- MYL5 (myosin light chain 5)
- DDX31 (DEAD-box helicase 31)
- RNF19A (ring finger protein 19A, RBR E3 ubiquitin protein ligase)
- MAPKBP1 (mitogen-activated protein kinase binding protein 1)
- MAMLD1 (mastermind like domain containing 1)
- ABCA11P (ATP binding cassette subfamily A member 11, pseudogene)
- ERO1A (endoplasmic reticulum oxidoreductase 1 alpha)
- DRC4 (dynein regulatory complex subunit 4)
- CLN6 (CLN6 transmembrane ER protein)
- ZFP30 (ZFP30 zinc finger protein)
- SNIP1 (Smad nuclear interacting protein 1)
- MMP9 (matrix metallopeptidase 9)
- FBXL15 (F-box and leucine rich repeat protein 15)
- DHX35 (DEAH-box helicase 35)
- IFITM1 (interferon induced transmembrane protein 1)
- PGP (phosphoglycolate phosphatase)
- BAHD1 (bromo adjacent homology domain containing 1)
- NUP42 (nucleoporin 42)
- KLF3 (KLF transcription factor 3)
- MT1HL1 (metallothionein 1H like 1)
- PHLPP1 (PH domain and leucine rich repeat protein phosphatase 1)
- NEIL3 (nei like DNA glycosylase 3)
- STX5 (syntaxin 5)
- SLC12A8 (solute carrier family 12 member 8)
- PRRG1 (proline rich and Gla domain 1)
- TRPM4 (transient receptor potential cation channel subfamily M member 4)
- SYT17 (synaptotagmin 17)
- USP6 (ubiquitin specific peptidase 6)
- ECHDC3 (enoyl-CoA hydratase domain containing 3)
- CHIC2 (cysteine rich hydrophobic domain 2)
- FIP1L1 (factor interacting with PAPOLA and CPSF1)
- FBXO22 (F-box protein 22)
- GLCE (glucuronic acid epimerase)
- LRP3 (LDL receptor related protein 3)
- DSCAM (DS cell adhesion molecule)
- ATG2B (autophagy related 2B)
- ARID3A (AT-rich interaction domain 3A)
- RAP1GAP2 (RAP1 GTPase activating protein 2)
- ZNF672 (zinc finger protein 672)
- BCORL1 (BCL6 corepressor like 1)
- STEEP1 (STING1 ER exit protein 1)
- IRF2BP1 (interferon regulatory factor 2 binding protein 1)
